Set: BRD-K45508763
Species: Homo sapiens
Database: Harmonizome dataset LINCS L1000 CMAP Chemical Perturbation Consensus Signatures
Set type: small molecule perturbation
Association: gene-small molecule associations by differential expression of gene following small molecule perturbation
Measurement: gene expression by L1000 assay

Increased expression (224):
SHB GOLGA2P5 ABCB4 HSDL2 SGCE WNT11 RAN GABRE AVPR1A CAV2 TMEM74B EPB41L4A PTPRZ1 TANC2 COX7A1 CRIP1 DCTPP1 PRPF40A AKT1 ASTN2 LYPLA1 ANGPT2 CCT5 UFM1 PRR4
PDCD2 MAGED2 PKIA SLC4A7 HP AQP5 RHBG HHAT TRH PALMD EBNA1BP2 AQP6 SPINK5 MAN2B1 PREX2 ARSJ CASP6 SLC17A4 CXCL14 SIX1 CST5 GTF2H3 TMLHE TNR BZW1
NEUROD4 MTRR KLK13 PHC3 SLC25A32 ATP2C2 IL13RA2 SLC6A7 SYNJ2BP MAPK13 ZFHX4 NPFFR1 FASTKD3 SLN TNFRSF1B SULT2A1 ENG GMFB KLHL1 FERMT1 MTSS1 ELP3 ALDH3B2 TSN LAMA3
FLT3LG TMEFF1 RAB5IF ADAMTS3 INHBB CRIP2 DCAF4 TSPO PIWIL2 KLK11 ASCC3 CNTN2 CRABP2 CIAO2B NXT1 EDNRA ITIH3 ATP6V0A4 SCRN3 ZNF79 ICAM3 RB1 NEDD4L AGL RAB40AL
ANG TMEM14A ACSF2 SEMA3C TMED10 RAMP3 PGK1 TREX2 SERPINA3 CLDN11 RAP1GDS1 UBE2D4 OSBPL7 SLC35A3 CBFB GLT8D2 MTUS1 APOC3 SRPX2 MBTD1 TIMM17A VBP1 C4BPB TMEM208 TMEM50A
DDX39A OLR1 KLK15 SSPN ACTR3 MLXIPL BID HRC TMEM185B GLTP ABCA4 VAMP7 FEZ1 AMELY PSMB1 ANGPTL8 PGRMC1 YWHAZ DSE VPS72 ADK BMP4 OR3A2 TPD52 SNX17
EBF2 TPSD1 IL20RA APOBEC3C KLK12 HLA-DRB6 SCCPDH B3GALNT1 FABP4 IFNGR2 FGF3 GALR1 SNRNP27 ETNK2 IL22RA1 UCN WNT16 SDHA ZNF606 HYAL4 CFI CENPX SCN5A H2AP ATF6B
TNFRSF9 MDK MED31 RIMS2 C17orf75 PJA1 OR10C1 C8G ACADL TNFSF14 NPIPB3 ZNF112 ADRB2 SEH1L NKAIN1 ARL15 FKTN MCUR1 PCOLCE ATXN3L AP3S1 CTTN TSSK1B BICD1 EPO
BCL7C SERPINA5 TEX28 RGS17 PHB1 GUCY2D PHAF1 DHX58 MED4 DYM KLK10 TP53AIP1 TRPM8 SERPINA10 RAB40B FOXP3 GHR GNG4 SEPTIN4 RAB17 RAC3 HPX TRAPPC13 PAEP

Decreased expression (256):
CEBPD, HMGXB3, AJAP1, KHSRP, PPP1R10, LHPP, MACROH2A1, CSPP1, TNFAIP8, SAXO6, SCAMP5, SPHK2, KAT6B, WIPF2, AMBRA1, PIM2, MAST2, POLQ, ELL, RERE, TZMP1, PTPRN, MSL1, BRD1, PROM1,
PLA2G7, PANK4, PLAA, DFFB, MLXIP, PTCD1, FBXL14, CSF2RB, FOXO3, ATP2C1, KLHL21, LRRN2, TNFRSF17, NUP133, CHD1L, KLC2, MYL1, H2AX, PLAUR, PLCH1, GIGYF2, GGA1, BMP2K, FAM193A, ARIH1,
USP8, AMPD2, GNB5, UBE2J1, RPP38, SRF, GCNT1, KCNN2, CLXN, SERPINB2, IL12RB2, ERBB4, SATB1, INTS11, CTDP1, MOK, DPP6, TOB2, EDRF1, UPF2, LRRK1, GADD45B, CTNND1, VAV1, EVL,
PIK3R4, TSPOAP1, PIK3CG, IQCB1, SAFB2, KCNJ16, ARHGEF2, FAIM, LIG4, STIL, STAP2, MEPCE, ATAD2B, KDM5A, AQR, SELP, IL1B, PIAS4, MAPK14, TAP2, BPTF, DTX3, SLC12A1, FOCAD, KCNJ6,
ATP5F1D, DGCR11, RTF1, SATB2, PIK3CB, PABPC4, NRSN2, POLD3, USP25, CMAHP, PCCB, UBE4B, TAF5L, ASMT, SLC27A3, NPHS2, FBXO46, SETD2, CENPM, GYPC, SCARF1, AGO4, DYRK2, CCDC81, THOC2,
TRIP4, DDX42, PARP6, TAF6, MBOAT2, MNX1, PARK7, TMEM87A, BEX3, NOP10, DNAI1, GPNMB, MTMR14, SLC8A2, NPHP4, TRPV5, POU4F2, CERK, SLC25A38, POLR2A, CHST11, RIPOR2, CXCR2, FRAT2, EAF2,
NDUFS3, TNRC6B, PGAP3, STIMATE, ATP2A3, SHISAL1, BRD2, SVIL, GSAP, CYP27B1, PTPRM, MCM10, SLC9A5, DMXL2, SQOR, ERCC6L, MFHAS1, DHDDS, ATP1B1, CASP9, ADGRG3, SALL1, COPS7A, AGTR2, LARP4B,
ANKRD11, UMOD, GTPBP1, INPP5A, CSTF2, UBN1, ATP5MF, PHTF1, IPCEF1, FBRS, NUCB2, ZC3HAV1, IFT27, KCNJ15, GVINP1, DEPDC5, TBL1X, MAGED1, JUP, INAVA, CBX7, EIF4ENIF1, SLC12A3, ASIC3, HINFP,
MAP2K2, SPINT2, FOXJ2, CEP104, ICMT, MAGEF1, EHD3, LNPEP, EIF3L, OTUB1, IP6K1, CDK13, TTC17, IL6R, CASC3, SLC25A17, TMCC2, NCDN, MYO7A, ARGLU1, PRKCQ, CTSV, LIMK2, INTS3, PIK3CD,
SRRM2, TPP2, KDM4C, FASTK, PLEK, TBC1D10B, SRSF5, MAPK6, PPCDC, PNMA8A, CSF3R, NLRP2, SEMA4A, AUNIP, CDK11A, BTF3P11, JAK2, ATP6V0A1, ATG13, TREH, NOL9, ITFG1, MMP12, CNKSR2, INA,
TRANK1, PPWD1, MORC2, TXN2, CELA2B, FAM153A
